Signature: MUSCLE CONTRACTION
Species: Rattus norvegicus
Database: PTMsigDB
Category: sites that change under a treatment, curated by PhosphoSitePlus

Proteins with sites that go up (2):
- Gsk3b (glycogen synthase kinase 3 beta): S9 up; PMID 20185632, 22403789
- Prkaa1 (protein kinase AMP-activated catalytic subunit alpha 1): T183 up; PMID 20185632, 22403789

Proteins with sites that go both ways (1):
- Gys1 (glycogen synthase 1): S641 down; S645 down; S8 up; PMID 20185632, 22403789
